GSE245270 1 V 3 ISOPROTERENOL HUMAN
Homo sapiens, Enrichr library RummaGEO DrugPerturbations 2025

Study: GSE245270
Set type: genes differentially expressed after treatment with a drug or compound
Resource: https://rummageo.com/

Up-regulated or higher (1031):
HES2, ATP9A, YPEL5, PTPN12, KMT5B, TOR1A, SLC36A4, ANXA3, ARSD, CTSO, LMAN2, DIAPH3, JAK1, LRRK1, SOX6, PANX2, CKAP2, EFNB2, WEE1, CCNG2, SUN1, GPALPP1, ERI2, CSTF1, UBTD2,
MEGF6, RIPK1, CDH13, SYNJ2BP, SERINC1, CST1, SET, SPINT1, PPIC, CDK19, OR56B4, ATP12A, LAMB3, BTG2, ZRSR2, MAPKAP1, KCTD12, CBX4, ZNF525, CWC15, GPRIN1, PGAP1, H1-2, KRT7, RBBP7,
FRMD6, FGF13, COG6, MT1F, GPRC5A, S100A10, TGFB1I1, LNPK, ZNF185, EIF3F, SORBS1, COL5A1, MEGF9, SGPP2, FAAH2, UNC5A, GPC5, SLC30A1, RNPEP, CCZ1B, TPT1, APLF, IL32, ERAP2, TP73,
SLC6A14, LOC102724428, DYSF, ZIK1, NUCKS1, MOXD1, GAS6, NRCAM, SUGT1, FAM76B, COMMD2, MIMS2, H3-5, GNA12, ERBB3, RBM38, ACTBL2, ALCAM, GBA2, BBS1, GCNT1, PBX1, NTF3, SYVN1, SMAD2,
WLS, EPAS1, CACNA1H, TES, PPP2R5C, DDX19B, ARL4C, PSMA1, OSBPL9, INTS1, LTB, VWA8, ADAMTS3, ZDHHC12, KIF2C, CLSTN2, FMNL1, RSPH3, KLF12, CDH23, PRKD2, FAM120B, VPS39, LAMC3, CELF2,
ACSS1, SLU7, RUFY1, KIF18A, C5, AMPH, KLF5, PAX7, RAP2A, CD9, SLC25A30, SESN3, CYP7B1, SLC15A1, DCLK1, PCLO, NEDD4, TSC22D1, SLC2A3, KRT16, CCDC126, ARHGEF16, TIMM10B, GLE1, LMBRD2,
FAM111B, TM7SF2, DEFB131B, HDAC9, COL5A3, SLC1A2, ASF1B, PHYKPL, CCDC171, APLP2, RNF141, SAMD12, SLAIN1, BCL11B, EDIL3, DBNL, SPATA6, FN1, PRSS16, RHOD, SACK1B, MATN3, WNT7B, BHLHE40, CAB39L,
MMS22L, FYTTD1, MPZL3, PCK1, PROKR1, UBC, OLFML2A, E2F7, EIF4G2, PRC1, TTYH3, ID1, TINF2, VPS41, IL9, FBXL16, GPR108, RAET1E, SLCO4C1, PAMR1, KLK13, PRUNE2, DMTN, SNAP91, SRP14,
YAP1, CNTNAP2, CAPZA1, TNFRSF9, ARHGAP40, USP47, ESD, EXOSC8, MAPK13, CTNND1, MSMO1, SCUBE2, SRP9, PRDM16, CARMIL2, SWAP70, TUBB2A, PGPEP1, SSX4B, EXOC4, WNT6, SOCS3, HEY1, GPX3, TMEM54,
SLC27A3, KAT5, OSBPL11, PIK3CA, ZFP36L1, ARLN, SVEP1, VPS45, CGNL1, CDKN2C, FAM110C, JPH3, PDLIM5, DHRSX, ZMIZ2, FOXN3, H2AC19, MSX2, AGMO, SLC35A5, KLF3, DUSP28, AVL9, ATMIN, SBK1,
LMBRD1, AKAP6, PAN3, SDK1, ACD, F11R, AP5M1, MGRN1, ZBTB34, BTBD7, TMEM8B, IRF7, RNF103-CHMP3, RSBN1L, ATG13, ELF3, SNX16, ANXA2, KRT1, GFRA2, IFITM1, H2BC11, API5, FLT3, RAB44,
DAPK1, MSMB, THBD, MTA2, KLF6, POGLUT3, TNFAIP3, SCN4B, ITM2B, DAB2IP, CRNKL1, TWSG1, KRT19, LYPD3, SPMIP4, PRRT2, TUBB4B, PARVA, CPE, LMLN, DPY19L4, SPDL1, MED4, TRIM29, EMP1,
NPNT, NECTIN1, FAM43A, GPR107, ACSS3, EPHA10, MSANTD3, GPATCH2, PDHX, ARID3A, ZNF423, PKP3, DDB2, FAM168A, LMO7, LEF1, RPS6KB2, ELAPOR2, PTGS2, PCNX4, DSPP, ITGA1, ZNF703, TSPAN13, ZNF362,
ARRDC1, NIPAL2, C6orf62, VPS36, TMEM134, H2BC21, SOX9, IGHMBP2, ZFPL1, IER5L, OLIG3, LYPD1, BDNF, DHRS1, SMAD7, SLX4IP, RAB31, DIS3, LPL, NDC80, ARHGEF17, OSMR, GADD45B, ABHD2, C2orf68,
CSMD2, CDK5RAP2, HAT1, L3MBTL4, BMF, USP38, RAB1B, ABCC8, GNG10, CDKN2B, SACK1H, CCDC186, VWA5A, CYP2R1, CCDC33, RPS26, THAP12, NR5A2, HECTD3, MYL12B, RB1, SLC44A1, SPICE1, UBE3B, SEC14L2,
NFATC2, NSG1, MALT1, ELFN1, TOB1, ZNF354C, GLYR1, LOXL4, FKTN, HRNR, ABCA3, TLX3, IFIH1, ZNF141, HTR6, ANLN, ARHGEF7, PMEPA1, ZBTB6, ALKBH3, ITGAV, RAB27A, HLA-DQB2, MGAT4B, MEGF10,
UBE2QL1, FOS, PXDN, ORAI3, EEF1A2, THSD4, IGFBP3, RTEL1, BSCL2, IRS2, SCYL1, CASP2, TAX1BP1, CCNG1, HOXA13, LOC102724023, CCNA1, TDRD3, OPTN, CCN3, PRG2, DPYSL2, SYTL1, INTS6, CBR3,
PRPF4, ZNF776, LGR5, ITGA3, LAMA5, GFY, ICA1, PINK1, YPEL3, FRMD8, KLHDC1, CDK9, ADGRG6, CUX2, NRIP3, CIAO3, GABRB1, STK17A, CHMP1B, CIZ1, SCAMP5, IZUMO1R, NFKBIA, CXorf38, PPP6C,
TNRC18, MEX3B, ADGRB2, CDPF1, ELMOD2, CRLF1, IGF2, THBS3, KDM4A, FSTL1, GPR137C, ZNF33B, CREBZF, TPST1, CTNNB1, EXT2, SERPINB8, PPP2R3B, ANAPC2, TLE3, SHKBP1, APCDD1, APOE, ETS2, RNF216,
PIDD1, ALG10B, OS9, ZNF189, KRTAP3-2, SYT16, VAPB, BBS9, FZD6, DCHS2, DTX4, TRPT1, SCARB2, SNX13, RHOU, PROSER1, CYTH3, VPS9D1, GDNF, IGFBP7, IER2, PPA2, ING1, SMIM14, TRIM67,
CPNE1, LRATD2, PCNA, NIT1, HNRNPH1, TFAP2C, RNF122, TRIM56, SMARCA1, ACSS2, FOXO1, FBXW11, ERRFI1, TOR1B, SNX10, F2RL1, SEMA3C, PRKCB, RALGPS2, SHANK2, ARK2N, HR, HMMR, AFG1L, KREMEN2,
KRT17, DUSP12, ZNF83, LRRC57, WWC3, SH3GL3, TTC1, SQSTM1, HMGCS1, MIDN, DNAJC5, C2CD3, DHPS, SH3GLB2, PUDP, ZSWIM5, SATB1, BCOR, CDH4, ZDHHC13, RTN3, BSPRY, ARFIP1, RNASE1, RBM39,
C1QL1, ANXA1, UCK1, ZNF69, RALA, MOSPD1, TPBG, MADD, NEXMIF, SRSF8, PIK3R1, DMRT2, SLC2A8, NFYB, CYP26A1, MRE11, ZNF563, NCSTN, ZNF726, CD83, SGMS1, NEK7, MOSPD2, SEPTIN7, SUSD5,
TTC17, FXYD6-FXYD2, SNAI1, WNT9A, FAF2, SEPSECS, RPS15A, TRAPPC6B, TSC1, ADRA2B, TJP2, MYO5B, FAM234A, CENPK, PCMTD2, ARL6IP1, ELOF1, PEX13, SNX19, OR2T8, WBP1L, CRK, ZNF334, PHLDA1, CDX2,
RDX, TRPC6, H2AC6, AKIRIN2, TAS2R43, ATP7B, IGSF3, FGFR2, HERPUD2, CLCN1, RAB14, ACTA2, CADM1, PSD4, ZDHHC24, SREK1IP1, PIERCE2, ULK1, CD109, SSX4, SNN, PLEKHG1, NFATC1, SMPD1, TOR1AIP1,
PTBP3, MSL3, KLF10, SLC25A2, PARP12, LFNG, FBXW2, PLTP, ZNF780B, EIF4EBP2, DSG2, PLGRKT, TMEM87B, LGR4, PARP3, EHBP1, PSTK, EPM2AIP1, ZNF365, PDLIM7, CTCF, PCDHA4, HEPHL1, UBE2H, MAL2,
DOK7, CXCL1, EIF1B, LRRCC1, FURIN, PLAAT3, COQ5, SLFN5, SP100, KBTBD2, HIPK3, HOXA7, TANK, PTPN6, DIRAS2, PAX6, ECHDC1, ATF3, MIER3, SDC4, HSD17B7, SPATA31H1, TMEM163, PCYOX1, IKZF2,
CSRNP1, PPP1R1C, SCRN1, CORO1B, MARVELD2, GRAP, PCDHA10, FIBP, ST6GALNAC2, RAB2B, LMTK3, YWHAZ, STC1, ZBTB38, SLC25A40, ZDHHC4, MGME1, ARHGEF40, PERP, PMAIP1, ZNF10, LAMA2, SULF2, RRAS2, ABHD8,
MATN2, ZBTB45, NAP1L4, CDCA5, LTBP3, DNAJC4, DSC3, RORA, SLC12A6, FAM111A, HLA-B, UBR7, FGF18, UGCG, PRKG2, CBX5, ZNF24, FADS2, H2BC12, KIAA0040, KCND3, PCSK2, GOPC, DNM1, FBXO6,
NUDCD3, CACNG6, RCBTB1, CBX3, ALPG, CACNA2D3, ZNF181, ARFGAP2, NR3C1, ZC3H13, PDGFA, METAP2, MRPL49, ACP2, MYOM3, SERTAD4, ZNF43, LSR, PLEKHG4, CEP57, ICAM1, PEDS1, PDPK1, GKN1, TSC2,
MAP6, ANXA8L1, SYT10, OTULINL, KBTBD6, GSN, ZNF883, FTH1, HNRNPLL, CDC42BPG, MED28, DPM3, AURKAIP1, NELFB, SMAP1, ASS1, FGF12, BTG1, FLT1, CREG2, GTF2A1, WFDC2, CDK17, WDFY2, TNKS,
PNRC1, AMBN, ZNF714, STXBP2, WNT5A, TUBB3, DCHS1, GXYLT1, CRIPT, CFAP20DC, SKIL, PARP14, COMMD10, C4orf33, NNT, SCN3B, C2CD5, FKBP9, ZBED5, TMSB15B, BNIP3L, SPNS1, RNF103, RBM4, CNKSR1,
STAT5A, LMNTD2, SYT1, TMEM59, ZNF486, GAPVD1, CXCL8, SH3RF1, AKAP3, HAPSTR1, F12, PLPP3, FZR1, MRPL50, GPC1, RALB, PNISR, CCBE1, ITFG1, RRAGC, CNTN1, PHLDB2, TK2, ACYP2, MTPN,
TRIM44, TPD52L2, ESCO2, TLCD4, TMEM132B, SSTR5, H2AZ2, TMEM45A, POMP, NEFL, LZTS1, NXN, SLC27A6, SLC9D1, PI4K2B, SACK1E, ATP6V1A, CHRNA4, USP11, DNAJB14, TC2N, PPP2R2C, FLNA, ARF6, RIPK4,
EIF1AD, EFEMP2, PGAP2, ENDOD1, EPHB6, ELFN2, SUCLA2, CCNL1, GALNT3, ELOVL7, TMEM203, OAS3, CPSF7, MFSD6, AMOTL1, NPTXR, INSIG1, MRC2, SH3GLB1, C21orf91, MMP14, VPS35L, CARD11, FRMD1, INHBB,
RET, RAB27B, SLC22A17, TMEM127, HIBADH, SKAP2, BLOC1S2, TMSB4X, GUSB, MMP24OS, PARP9, KDM5B, RAB5B, SLC67A1, FOXQ1, BEAN1, SENP8, ZBED1, FBXO34, TTBK1, SDR16C5, TMEM245, SRPK3, DNAJB8, RAB11A,
CHFR, DTX1, AFAP1L2, RHOB, ZNF678, TNS3, VGLL3, WWOX, FANCF, BIRC3, NDUFB5, NFKB2, PCDH9, INIP, MCOLN3, ZFAND6, SSH3, ANK1, C19orf33, DDX41, FAM217B, SFRP5, GPC6, TCF12, ELP4,
DMKN, ANKRD49, ABAT, GANAB, ANO8, SMAD9, BNC1, TMEM179B, AMDHD2, RTF2, CHST15, ALDH1A3, BMAL1, ARL14EP, BDKRB2, CMPK2, SYT17, NACAD, FNDC1, SLC2A10, APAF1, TBC1D9B, TP53INP1, CCDC82, PPM1B,
RAB17, SCAF8, TBX18, OFD1, GID8, FA2H, MED7, PHF19, IFITM2, L1CAM, RFC3, COL4A4, RSAD2, LRRC49, EIF4A2, PDGFC, UBE2D4, MEIS3, KYAT3, WIPI2, MLNR, COLEC11, LMNB2, STK4, FOXC2,
ATP2B4, MAP3K1, UMAD1, AGRN, GLS2, TAPBP, STRA6, CXCR4, GYG2, XKR9, NRARP, LRP5, MAT2B, MAML1, RELB, CAPN1, PLA2G12A, USP33, COL9A3, DTX3L, LGALS3, TIFA, HRK, RAB22A, YIPF4,
ARMCX1, PCBD2, ONECUT3, ID3, CD59, TMOD1, LRRC51, PLCB1, FUCA1, CGGBP1, TGFB1, CDKN1C, CAVIN3, TRIM13, CCDC197, CLSTN1, ANO10, SLC25A24, OLFM1, TLE4, PDZD4, ACCS, PCED1A, RAD23B, EPS8L2,
PARD3B, SEPTIN8, RASSF4, SNAI2, MAF, ASCL2

Down-regulated or lower (1452):
AAAS, AARS1, AASS, AATF, ABCA8, ABCB1, ABCB10, ABCB7, ABCB8, ABCC1, ABCF1, ABCF2, ABRACL, ACACA, ACAD11, ACADSB, ACADVL, ACBD5, ACKR4, ACLY, ACOD1, ACOT2, ACOT9, ACOX1, ACSL4,
ACVR1B, ADAM11, ADAM15, ADAM23, ADAMTS1, ADCY8, ADGRG2, ADGRL1, ADGRV1, ADI1, ADISSP, ADSL, ADSS2, AEN, AFF2, AGAP3, AGO1, AGO2, AHCY, AHSA1, AIFM1, AJUBA, AK4, AKAP1, AKT2,
ALDH18A1, ALDH1B1, ALDOC, ALG13, ALG3, ALKBH5, ALPL, ALYREF, AMER1, AMFR, AMIGO2, AMPD2, ANKH, ANKRD13B, ANKRD26, ANKRD54, ANKS3, ANKS6, ANO6, ANXA11, ANXA6, AOC2, AP1B1, AP2B1, AP3D1,
APEX2, APOLD1, APOO, ARAF, ARC, AREG, ARHGAP12, ARHGAP21, ARHGAP22, ARHGAP39, ARHGDIA, ARHGEF2, ARHGEF25, ARHGEF6, ARL17B, ARL2, ARMC1, ARMC10, ARMC6, ARMCX3, ARRB2, ASCC2, ASIC1, ASPH, ASPNAT,
ATAD3A, ATAD3B, ATAT1, ATF4, ATIC, ATN1, ATP11C, ATP13A1, ATP1A4, ATP2B1, ATP5MC1, ATP5MC2, ATP5MF-PTCD1, ATRN, ATXN2L, AURKB, B3GALNT2, B4GALNT3, B4GALNT4, B4GALT2, B9D1, BAG2, BAG6, BAHCC1, BASP1,
BCAP31, BCAT1, BCCIP, BCKDHA, BCL2L13, BCL6B, BCLAF3, BCORL1, BLMH, BLTP2, BMAL2, BMS1, BOP1, BPNT2, BRSK1, BST2, BTBD3, BTN3A2, BUD23, BYSL, BZW2, C17orf58, C19orf47, C1orf21, C1QBP,
C2CD2, C8orf33, CA12, CA8, CABIN1, CACYBP, CADPS2, CALD1, CAMK1, CAMKK1, CAMKK2, CAMSAP1, CAND1, CAPN15, CARD10, CARNMT1, CASC3, CASK, CASKIN1, CASKIN2, CBX6, CCDC112, CCDC117, CCDC134, CCDC137,
CCDC86, CCDC88C, CCL8, CCN2, CCNB1IP1, CCNC, CCND1, CCND2, CCNI, CCNY, CCT2, CCT3, CCT5, CCT6A, CCT8, CD320, CD40, CDC25B, CDC42EP1, CDC45, CDC6, CDHR1, CDK4, CDKL1, CDV3,
CDYL, CEACAM19, CEBPA, CENPB, CENPI, CENPV, CEP250, CERK, CERS1, CERS2, CFH, CGN, CHAF1A, CHAF1B, CHCHD4, CHCHD7, CHD3, CHD7, CHEK2, CHMP7, CHN1, CHRDL1, CHRNA1, CHRNA9, CHST7,
CITED1, CKAP4, CKB, CLCN5, CLPP, CLPTM1L, CLTCL1, CLUH, CMBL, CMTM8, CNKSR2, CNOT2, COA7, COASY, COL11A1, COL13A1, COL2A1, COL4A6, COLGALT2, COMT, COPRS, COPS3, COPS5, COPS7A, COQ8A,
COTL1, COX15, CPAP, CPLX1, CPSF1, CPSF6, CPT1B, CREM, CROCC, CSK, CSNK1E, CSNK1G2, CSNK2A2, CTDNEP1, CTSC, CUL2, CUL4A, CUTC, CYB5D1, CYB5R3, CYP51A1, CYRIB, DAXX, DAZAP1, DAZAP2,
DBN1, DCLK2, DCTN2, DCUN1D2, DCXR, DDN, DDR2, DDX10, DDX11, DDX18, DDX23, DDX39A, DDX47, DDX51, DDX54, DDX55, DDX56, DENND5B, DEPDC5, DERL1, DESI2, DFFA, DFFB, DHFR, DHX16,
DHX30, DHX33, DHX34, DHX37, DIP2B, DIPK1B, DIRAS1, DKC1, DLEC1, DLGAP2, DMD, DNAH17, DNAJA3, DNAJB12, DNAJB6, DNAJC11, DNAJC12, DNAJC5, DNAJC7, DNM1L, DNMT1, DNMT3A, DNMT3B, DOT1L, DPEP3,
DPH1, DPYSL5, DRC4, DRG2, DSE, DUS1L, DUS3L, DUSP14, DUSP16, DUSP3, DUSP9, DVL1, DYNC2I1, DYNLT3, DYRK2, DYRK3, EBF3, EBNA1BP2, ECHS1, ECM1, EDC3, EEF1D, EEF2, EFNB1, EFTUD2,
EHMT2, EI24, EIF1AX, EIF2S3, EIF3A, EIF3B, EIF3D, EIF3E, EIF3H, EIF3L, EIF4A1, EIF4A3, EIF4B, EIF4EBP1, EIF4ENIF1, EIF4G1, EIF5AL1, ELAC2, ELOVL2, ELOVL5, ELP2, EMC2, EMD, ENO1, ENTR1,
ENTREP3, EOLA1, EPB41, EPC1, EPHA7, EPHB4, EPN2, EPOP, ESF1, ESPL1, ESS2, ESX1, ESYT2, EWSR1, EXOSC4, EXOSC5, EXT1, EXTL1, EYA1, F2R, FAAP100, FAH, FAM110B, FAM13C, FAM171A2,
FAM216A, FAM241A, FAM53B, FAM91A1, FANCA, FAR2, FARSA, FARSB, FASN, FASTKD5, FBF1, FBH1, FBLN1, FBN1, FBRSL1, FCHO2, FGD1, FGFR4, FHAD1, FITM2, FKBP4, FKBP5, FKBPL, FLII, FLRT2,
FLRT3, FMNL3, FMR1, FNTA, FOXC1, FOXK2, FOXO3B, FOXRED2, FRAT2, FTL, FTSJ1, FTSJ3, FUBP1, FUNDC2, FUT5, FXR2, FYCO1, FZD2, FZD8, GAA, GALK1, GALP, GAPDH, GAREM2, GART,
GAS2L1, GATAD2A, GBGT1, GCN1, GCNT2, GCSH, GDF11, GEMIN4, GFM2, GFOD1, GGA1, GGA2, GGH, GIT1, GJA1, GJB2, GJD3, GK, GLO1, GMEB1, GNAL, GNAZ, GNB1L, GNB4, GNE,
GNL3, GNL3L, GNPDA1, GNS, GOLM1, GPBAR1, GPC4, GPKOW, GPR63, GPRASP1, GPRC5B, GPS1, GPSM1, GRAMD1A, GREB1, GRINA, GRIPAP1, GRK3, GRPEL1, GSR, GTF2H2, GTF2IRD1, GTF3A, GTPBP2, GTPBP4,
GUCD1, GYS1, HAUS7, HDAC10, HDAC2, HDAC7, HDDC2, HDGFL3, HDHD5, HGS, HIRA, HLA-DOA, HM13, HMGA1, HMGA2, HNRNPF, HNRNPH2, HOGA1, HOMER2, HOOK2, HOXA10, HOXB2, HOXB4, HOXB9, HPRT1,
HPS1, HROB, HS3ST3A1, HS3ST3B1, HS6ST2, HSF1, HSP90AB1, HSP90B1, HSPD1, HSPG2, HTATSF1, HYOU1, IARS1, IARS2, IDS, IFNLR1, IFRD2, IFT172, IGF2BP1, IGFBP2, IGFBPL1, IKBKB, IL13RA1, IL2RB, IL9R,
ILF3, IMP4, IMPDH1, INF2, INPP5F, INTS10, INTS13, IPO4, IPO8, IQGAP2, IRAK1, IRF2BP1, ITGB1, ITPA, ITPR1, IVNS1ABP, IWS1, JADE3, JCAD, JPH1, JPT1, KANSL2, KANTR, KAT2A, KATNB1,
KAZALD1, KCNG1, KCNH8, KCNIP2, KCNJ12, KCNJ8, KCNS1, KCTD15, KDM1A, KDM1B, KDM5C, KHDRBS3, KHSRP, KIAA0930, KIAA1671, KIF16B, KIF18B, KIF1C, KIF20B, KIF5B, KIF7, KIFC3, KLF15, KLHDC3, KLHL13,
KLHL41, KLK14, KMT2B, KMT2D, KPNB1, KRABD3, KRABD4, KREMEN1, KRI1, L3HYPDH, LAMA4, LAMP1, LARP1, LARP4, LARS1, LAS1L, LCNL1, LDHA, LDHB, LEMD2, LETM1, LETMD1, LGALS12, LGALS3BP, LIMA1,
LIMK1, LINGO1, LIX1L, LLPH, LMBR1, LMNB2, LOC102724560, LOC112694756, LONP1, LONP2, LONRF3, LPCAT1, LPIN1, LRFN1, LRIG3, LRP11, LRP3, LRRC14, LRRC47, LRRC59, LRRC61, LRRC8B, LRWD1, LTA, LTAP1,
LTBR, LY6K, LYAR, LYN, LYPLA1, LZTR1, LZTS3, M6PR, MACF1, MAF1, MAMLD1, MAN2A1, MANF, MAOA, MAP2K3, MAP3K15, MAP4, MAP7D2, MAP7D3, MAPK1, MAPK12, MAPKAPK3, MARK4, MARS1, MARS2,
MAST2, MASTL, MAT2A, MAVS, MBTPS2, MCAT, MCC, MCCC2, MCM3, MCM4, MCM7, MCRS1, MCTS1, MCTS2, MDH2, MED10, MED21, MED24, MEIOC, METAP1, METTL23, METTL2A, METTL2B, MEX3A, MFN2,
MFNG, MGST1, MICAL3, MICALL1, MID1IP1, MIIP, MITF, MIURF, MLF2, MLLT1, MLLT11, MLXIPL, MMP16, MON2, MORC2, MORC4, MORF4L2, MPDU1, MPP3, MPP7, MPRIP, MPST, MRPL13, MRPL20, MRPL4,
MRPS27, MRPS30, MRPS35, MRPS7, MRS2, MRTFA, MRTO4, MS4A10, MSI1, MSI2, MSL1, MSN, MSRB3, MTA1, MTFP1, MTFR1, MTHFD1, MTHFD1L, MTHFD2, MTMR3, MTMR4, MTPAP, MTRR, MTSS2, MXRA7,
MYBBP1A, MYBL2, MYC, MYCBP2, MYDGF, MYH10, MYH3, MYH9, MYO10, MYO18A, MYO19, MYO1B, NAA10, NAA50, NACC1, NAF1, NALF2, NANP, NANS, NAPEPLD, NAT8, NAT9, NATD1, NAXE, NCAPD2,
NCKAP5L, NCLN, NCOA3, NDRG1, NDUFB11, NECAP1, NECTIN2, NELL2, NETO2, NEURL4, NF2, NFE2L1, NFIX, NFKBIL1, NFRKB, NINL, NIPSNAP1, NKAP, NKRF, NKX2-5, NLE1, NLGN2, NLRP1, NME4, NMT1,
NOB1, NOC2L, NOC3L, NOCT, NOL12, NOL6, NOLC1, NOM1, NONO, NOP14, NOP16, NOP2, NOP56, NOP58, NOP9, NOTCH3, NPAS2, NPLOC4, NPM3, NR2F1, NR2F6, NRAS, NRP1, NSA2, NSD2,
NSDHL, NSRP1, NSUN2, NSUN4, NT5C3B, NT5DC3, NUB1, NUDT10, NUDT11, NUP107, NUP205, NUP58, NUP62, NUP85, NUP88, NUS1, OCRL, ODAD2, ODAD4, OGFOD1, OGT, OLIG2, ORAI1, ORAI2, ORC5,
OSBP2, OTUD3, OTUD5, OTUD7B, OXR1, P2RY1, P3H3, P3H4, P4HB, PA2G4, PABIR2, PABPC4, PACSIN2, PADI3, PAICS, PAK1IP1, PALD1, PANK2, PAQR7, PARD3, PARP1, PARVB, PATZ1, PBDC1, PCBP1,
PCBP2, PCCB, PCDH10, PCGF2, PCGF6, PCID2, PCYT1B, PDCD11, PDCD4, PDE1B, PDE7A, PDHA1, PDIA3, PDIA4, PDIA5, PDIA6, PDK3, PDK4, PDPK1, PDSS1, PDXDC1, PDXP, PELP1, PES1, PEX26,
PEX5, PFAS, PFKM, PGAM5, PGK1, PGRMC1, PHB1, PHB2, PHGDH, PHKA1, PHKA2, PI4KA, PIGL, PIGS, PIK3AP1, PIM2, PIM3, PIMREG, PIP4K2B, PISD, PITPNB, PITPNC1, PJA1, PKIA, PKM,
PKN1, PKP2, PLAC1, PLAT, PLCD3, PLD6, PLEKHG5, PLEKHO1, PLIN2, PLOD1, PMPCB, PNMA8A, PNPT1, PODXL2, POLA1, POLD1, POLDIP2, POLR1D, POLR1E, POLR1G, POLR2E, POLR3D, POLR3E, POLR3G, POLR3H,
POLR3K, POLRMT, POMK, POU2F2, POU6F1, PPA1, PPAN-P2RY11, PPEF1, PPID, PPIL1, PPM1F, PPM1G, PPP1R14B, PPP1R9B, PPP2R5D, PPP6R2, PPRC1, PQBP1, PRAC1, PRAME, PRDX4, PREX1, PRKAG1, PRKDC, PRMT1,
PRMT5, PROCR, PRPS1L1, PRPS2, PRPSAP2, PRR13, PRR7, PRRC2A, PRRT4, PSAT1, PSMD10, PSMD11, PSMD3, PSME3, PSMF1, PSMG1, PTBP1, PTCH1, PTGDS, PTK2, PTP4A3, PTPRF, PTPRS, PTRH2, PUF60,
PUM3, PUS1, PUS7, PUSL1, PVR, PWP1, PWP2, PWWP2B, PYCR1, PYCR2, PYCR3, QPRT, QTRT2, R3HDM2, RAB18, RAB34, RAB40A, RAB5C, RABEP1, RABL6, RACGAP1, RAI1, RALGDS, RANBP1, RANGAP1,
RANGRF, RAP1B, RARA, RASGEF1A, RASL10B, RASSF3, RBFA, RBFOX2, RBM10, RBM20, RBM3, RBMX2, RBMXL1, RCC1, RCC2, RDH10, RDM1, RECQL4, REM2, REPIN1, RETREG3, REXO4, RFLNA, RFLNB, RFX2,
RGPD1, RGS10, RHBDD3, RHEB, RHOQ, RIMKLB, RIMS4, RND2, RNF126, RNF128, RNF185, RNF40, RNF8, RPAP3, RPGR, RPL15, RPL19, RPL7, RPL7L1, RPN2, RPS6KA3, RPSA, RRBP1, RRP12, RRP1B,
RRP7A, RRP9, RRS1, RSKR, RTCB, RTL6, RUVBL1, RUVBL2, RXYLT1, RYR2, S100A9, SAMD4B, SAMM50, SARS1, SBF1, SBNO2, SCAF11, SCARB1, SCD, SCLY, SCML2, SCO1, SCPEP1, SCRIB, SDF2L1,
SDK2, SEC13, SEC14L1, SEC14L3, SEC24D, SEH1L, SELENOO, SEMA6B, SENP3, SEPHS1, SEPHS2, SEPTIN5, SEPTIN6, SERP1, SERPINF1, SEZ6L2, SFI1, SFXN4, SGSM1, SH3KBP1, SHISA2, SHMT1, SHMT2, SIAH3, SIGMAR1,
SINHCAF, SIPA1L3, SIRAL2, SIX2, SKIC2, SLC11A2, SLC16A2, SLC19A1, SLC19A2, SLC19A3, SLC1A3, SLC1A5, SLC25A1, SLC25A10, SLC25A17, SLC25A21, SLC25A39, SLC25A4, SLC25A5, SLC29A1, SLC29A3, SLC35A2, SLC35B2, SLC35E4, SLC35F1,
SLC38A1, SLC39A10, SLC39A14, SLC39A6, SLC39A7, SLC3A2, SLC45A4, SLC47A1, SLC4A2, SLC4A7, SLC52A2, SLC5A5, SLC5A6, SLC61A1, SLC6A3, SLC6A8, SLC7A10, SLC8A1, SLC9A7, SLC9B2, SLCO5A1, SLFN11, SLITRK5, SLX9, SMARCA4,
SMARCB1, SMARCD1, SMARCD2, SMARCD3, SMIM44, SMOX, SMTN, SNAPC4, SNRNP40, SNRNP48, SNRPA, SNU13, SNX12, SORD, SOX11, SOX3, SOX4, SPAG5, SPAG9, SPATS2, SPHK2, SPRY1, SPRYD3, SPTBN2, SQLE,
SRC, SREBF1, SRF, SRGAP1, SRP68, SRPK1, SRPK2, SRPRB, SRRT, SRXN1, SSR4, ST13, ST3GAL1, ST3GAL4, ST6GAL1, STARD8, STK24, STK26, STK38L, STRADA, STT3A, SULF1, SULT1A1, SUMF2, SUPT6H,
SUPV3L1, SURF6, SUV39H1, SUZ12, SYCP2L, SYDE1, SYNGR2, SYNRG, SYP, TAB1, TAB3, TADA2A, TAFA5, TANC2, TANGO6, TARS1, TATDN1, TBC1D10A, TBC1D16, TBC1D25, TBK1, TBKBP1, TBX1, TCEA1, TCF24,
TCF7L1, TCOF1, TCP1, TEAD4, TENM1, TENT4A, TERF1, TERT, TESC, TFAP4, TFCP2L1, TFDP1, TFRC, THAP7, THBS2, THEM4, THEM6, THOC5, THOP1, TIGD5, TIMM44, TIMM50, TIMM8A, TIMP3, TKT,
TLCD1, TLX1, TM7SF3, TM9SF2, TMBIM6, TMED2, TMED3, TMEM100, TMEM106C, TMEM120B, TMEM164, TMEM167A, TMEM184B, TMEM192, TMEM243, TMEM70, TMEM97, TMEM98, TMT1A, TMTC1, TMTC4, TMX1, TNFRSF10A, TNFRSF21, TNK2,
TNNI3, TOE1, TOMM20, TOMM34, TOMM40, TONSL, TOP1MT, TOP3A, TP53I13, TPI1, TPM4, TPST2, TRABD, TRAP1, TRERF1, TRIB3, TRIM25, TRIM39, TRIM65, TRIM72, TRIM8, TRIP13, TRIT1, TRMT2A, TRMU,
TROAP, TSPAN7, TSPO, TSPYL2, TSR2, TSTD1, TTC19, TTC28, TTLL12, TUB, TUBA1B, TUBB, TUBG1, TVP23B, TWF1, TWNK, TXLNA, TXNDC17, TXNDC5, TXNRD1, TYSND1, TYW2, UBA1, UBAC2, UBE2M,
UBE2O, UBE2S, UBE2V2, UBE3C, UBL4A, UBQLN2, UBTD1, UBTF, UBXN8, UCHL1, UCHL5, UCK2, ULK2, UNG, UNK, URB2, USH1C, USP13, USP15, USP22, USP24, USP32, USP36, USP48, USP54,
UTP14A, UTP18, UTP4, UTP6, VARS1, VASP, VBP1, VDAC3, VDR, VOPP1, VTA1, WAC, WASF3, WASHC2A, WASHC2C, WDR12, WDR3, WDR4, WDR43, WDR45, WDR45B, WDR5, WDR77, WDR97, WRAP53,
XBP1, XIAP, XPNPEP3, XPO5, XPO6, XPOT, XRCC6, YARS1, YARS2, YDJC, YEATS4, YME1L1, YPEL2, YRDC, YWHAG, YY2, ZBED4, ZBTB7A, ZC3H7B, ZCCHC3, ZDHHC18, ZDHHC9, ZEB1, ZFC3H1, ZFP82,
ZHX2, ZIC5, ZMAT5, ZMYM3, ZNF121, ZNF202, ZNF236, ZNF248, ZNF251, ZNF276, ZNF280C, ZNF282, ZNF333, ZNF37A, ZNF587B, ZNF589, ZNF652, ZNF692, ZNF7, ZNF711, ZNF74, ZNF771, ZNF8, ZNRF3, ZP3,
ZSCAN12, ZSCAN18
